Organism: Homo sapiens
Source: Harmonizome dataset LINCS L1000 CMAP Signatures of Differentially Expressed Genes for Small Molecules
Set type: small molecule perturbation
Association: gene-small molecule associations by differential expression of gene following small molecule perturbation
Measurement: gene expression by L1000 assay

Increased expression (20):
HLA-DQA1, RGS10, CHAC1, EGR3, MSLN, FOSB, 1060P11.3, HSPA6, H2BC12L, RGS2, DNAJB1, CA2, EEF1A2, GADD45B, BAG3, GEM, S100P, FILIP1L, IER5, LAPTM5

Decreased expression (8):
- CCNF (cyclin F)
- DKK1 (dickkopf Wnt signaling pathway inhibitor 1)
- HES1 (hes family bHLH transcription factor 1)
- MAP1B (microtubule associated protein 1B)
- NAT1 (N-acetyltransferase 1)
- PFN2 (profilin 2)
- PLOD2 (procollagen-lysine,2-oxoglutarate 5-dioxygenase 2)
- SRC (SRC proto-oncogene, non-receptor tyrosine kinase)

Gene list: BRD-K15563106_-666_A375_6.0_h_177.6_um
